# AKT2 knockdown 96h A549

Organism: Homo sapiens
Source: Enrichr library L1000 Kinase and GPCR Perturbations
Set type: genes differentially expressed after knockdown, knockout, mutation or overexpression of the named gene
Resource: https://clue.io/

Up-regulated or higher (300):
ABAT, ACAA2, ACHE, ACR, ACTR8, ADAM30, ADAMTS8, ADGRB1, ADORA1, ADRB1, AKAP13, AKAP8L, ALOX12P2, ANGPT2, APOL5, APP, ARHGAP1, ASMTL-AS1, ATF3, ATF6, B3GALT2, B4GALT1, BCAS3, BICDL1, BIRC3,
BTNL3, C1orf21, C1QTNF1, C8B, CACNA1F, CACNA1G, CACNG3, CACNG5, CATSPERG, CC2D1A, CCDC30, CCNK, CDH9, CDK5R2, CDX1, CEND1, CHAT, CHRM4, CLDN7, CLEC4M, CLTCL1, COL4A6, COQ9, CPLANE1, CPTP,
CREBL2, CRTAC1, CRTAM, CRYBG2, CSF2, CSHL1, CSNK1E, CST8, CUL3, CYP2U1, DAB1, DCAKD, DENND2A, DEPDC5, DHDDS, DIO2, DLGAP4, DNAJC28, DOP1A, DRC11, DRD2, DRD3, DTNA, ECE1, EFL1,
EFNB1, EHD2, EIF5B, ELAC2, EMID1, ENTREP2, EPM2A, EPS8L1, ERC1, ERC2-IT1, ERN1, ESRRB, EVI5, EXD3, EXTL1, F2RL2, FAM30A, FGF23, FJX1, FOXL1, FRMD1, GAB1, GABRR1, GAPDHS, GDF5,
GFRA2, GGTLC2, GNRH2, GOLIM4, GPR27, GPR37L1, GPR4, GPR75, GRIK4, GRIK5, GRIN2A, GTPBP1, H4C13, HADHB, HCG9, HES2, HOXA6, HOXB8, HS6ST1, HTR2C, HTR4, IGFBP7, IL12RB1, IL16, IL4R,
INTS3, IQSEC2, IRAK3, ITPKA, ITSN1, JAK3, JMJD6, KCNB1, KCNB2, KCNIP2, KCNQ1DN, KIF16B, KIF25-AS1, KIF3B, KRTAP5-9, LAMB4, LARGE1, LATS1, LGALS13, LOC100130354, LOC257152, LOC440792, LORICRIN, LPAL2, LPCAT4,
LPL, LUZP1, LUZP2, LZTR1, MAP3K13, MAP7D3, MAPRE2, MATN1, MCAM, MCF2L-AS1, MED25, MEF2A, MEOX1, MMRN2, MRPL41, MSI1, MTMR8, MTOR, MUS81, MYBPC3, MYLK3, MYO7B, NAA40, NECTIN1, NEUROD6,
NIPAL3, NPEPL1, NPR1, NR2F6, NRG1, NXN, OR2F1, OR2H2, OR3A2, OR7E19P, OSBPL7, OXCT2, PACRG, PCDHGA1, PCOLCE2, PDE6A, PDE7B, PDGFB, PFN1, PI4KA, PIGN, PIGZ, PIK3C3, PIK3CD, PKNOX2,
PLA2G5, PLCB3, PLD2, PLEKHO2, POFUT2, POLH, PPIL2, PPP2R2B, PRKAR1B, PRKN, PRMT2, PROP1, PRR15L, PRX, PSORS1C1, PTMS, PTPN21, RAB3GAP2, RAB40A, RAD50, RAI1, RALYL, RAPGEF4, RARA, RASSF8,
RBFA, RBM34, RGS6, ROCK2, RPL35A, RPL7, RPS17, RSPH14, RSRP1, RYR3, SCARB1, SCN2B, SEMA4F, SEMA6A, SFI1, SGSM3, SLAMF8, SLC24A2, SLCO1C1, SNN, SORL1, SP100, SPATA6L, SPINK4, SPRYD7,
SSBP2, SSH3, SSPN, ST3GAL2, ST8SIA3, STK10, STX6, SUPT6H, SYDE1, TAC3, TACR1, TAF7L, TBC1D22B, TBC1D2B, TBC1D30, TBCA, TBX1, TCEAL4, TEK, TEX13A, TMPRSS6, TNFAIP3, TNFSF11, TNP2, TNS4,
TNXB, TOB2, TP53BP2, TPM1, TRBV10-2, TRIM23, TRIP11, TTC3, TTLL5, TUBGCP4, ULK2, VPS45, ZBTB43, ZC3H14, ZCCHC14, ZFHX2, ZIM2, ZKSCAN5, ZNF225, ZNF250, ZNF302, ZNF335, ZNF586, ZNF614, ZNF771

Down-regulated or lower (300):
TIMELESS, GMEB1, FIS1, CKAP2, BTBD2, BUD31, CNOT9, GTSE1, CYTH3, GPATCH3, DENND4B, MEAF6, ZNF576, PRM1, SCAF11, PRPS1L1, PSMC3IP, KIF24, PCOLCE, TMEM208, CASC3, CLGN, PARD3, ANXA4, KRT19P2,
METTL13, NCAPG2, PFKFB2, FIRRM, DEAF1, ABCB9, PPAN, TYW2, PCBD1, HEXA-AS1, RPS18, RPS23, GABRG3, SCTR, RPLP0, LSM5, COG4, ADCY10, LINC00474, ARSB, CT55, MIF, HAUS3, CDC25B, RPS27,
NOL11, BTRC, MYCNOS, PPIA, ANKS1B, OPRL1, VPS26C, CDC14A, DOHH, RPS4X, ERCC4, GK3, RGSL1, PLD1, SIRPB1, SCAND2P, TRIM17, COIL, SLC35B1, RPSA, THADA, FBXO21, EML2, SNTB1, WDCP,
RPAIN, RPL9, ART1, AOC2, FOXM1, POLR1F, CHCHD3, TBL1Y, SCLY, SLC22A6, YARS2, MRPS31, MLST8, RPS10, OR5I1, SNRPB, H2AX, ARHGAP15, IFNA6, ANKRD26, TRIM66, LSM4, SURF2, IL12A, LHPP,
PLK4, INPP5J, NOP14-AS1, DDC, PSIP1, RPL21, RRP15, OR7E156P, SYNRG, PXMP4, GDF15, ZNF835, RMI1, THPO, TOP3B, ZNF280B, NABP2, LILRA1, RPL27, RPL41, CCDC70, CSRP1, LOC100130331, TRMO, CDKN2D,
HCG4B, CYB5A, NUDT13, GMPPA, WIPF2, SSX7, XYLB, CSNK1G1, EEF1E1, HDAC3, PARP12, FBXO7, RPL18, MTMR6, RPL23AP53, DAZAP1, QPCTL, ARK2N, CDC6, CYLC1, ALG12, SPR, MRPS7, MAP2K2, NUP50,
ZNF280A, RMC1, YY1AP1, PCIF1, KIR3DL3, CENPI, EEF1A1, ZSCAN32, RENBP, CUTC, ARMC8, RPL32, TNFSF13, RANGAP1, F2RL3, ASPM, RLIG1, VAC14, RBMX2, PRR3, RPS29, CPAP, EMC3, FTL, NOC2L,
ENTPD2, PRRG4, SCML2, OCLM, NRF1, CDC23, SENP3, TBC1D10B, PRKAA1, VDAC3, HIF1AN, NCLN, NUP88, PPP1R14B, MAP3K12, C2CD2L, ITGAE, DTYMK, TCP11L1, ZNF205-AS1, PDPR, C1orf174, GPR50, TWF1, RPN1,
POLR3F, KPNA2, PTPRS, FASTK, GIT2, ZCCHC4, ORC5, OR2S2, AGFG1, CPA2, RPL7A, FFAR2, SQSTM1, POLR1G, MSL2, CHRNB3, GDAP2, CEACAM4, PPIC, HS3ST3B1, RBM19, APTX, FRG1, TXNL4B, PNLIP,
ATP11A, XPO4, NUP155, FAAH, NME1, TIMM17A, SYNGR4, POLE3, LIMK1, PEX13, YOD1, MGAT5, RDH8, HAX1, RAD54B, ANGEL2, GTPBP10, TINF2, CFAP74, SLC49A3, IGFALS, TOMM22, ADGRE3, HSPB1, MIP,
NGDN, MTERF4, SLC5A4, TBX5, TBXAS1, ADAM18, CLTA, FAIM2, SKP2, SKIC8, PHAF1, SARDH, LYZL6, SDHB, MAGOH2P, TAF6L, KRR1, PSAP, MAGEA11, UTP25, PHB2, RAE1, POU6F1, OR7C1, ABCF2,
LOC400084, NUP188, PSMB6, CENPA, MCM10, SLC4A1AP, OR12D2, KIF18B, ANKMY1, HIF1A, KARS1, BIRC5, PMS2P3, OAZ1, RPL39, OR7E24, SLC66A3, NFKBIB, UTP18, SLC19A1, KDM4D, RPS12, NUDC, DDX28, BUB1
